Organism: Homo sapiens
Source: Harmonizome dataset Carcinogenome Chemical Perturbation Carcinogenicity Signatures
Set type: small molecule perturbation
Association: gene-small molecule perturbation associations by differential expression of gene following small molecule perturbation
Measurement: gene expression by L1000 assay

Increased expression (398):
TIMP2, KIFBP, UBQLN2, MAPKAPK5, CDPF1, GFOD1, INPP1, STX1A, CIAO3, ARHGEF2, EGR1, MAMLD1, FOSL1, IGFBP3, CLPX, TXNRD1, POLD4, LCN2, GRB10, MTHFD2, SHB, MVP, IL4R, PPARG, TOMM34,
MYC, DDIT4, ACOT9, SOX4, FHL2, IER3, BIRC2, TESK1, DIPK1A, GFPT1, NOTCH1, CNPY3, ATP11B, CHMP6, MLLT11, ANO1, EIF4EBP1, CASC3, TRIB1, SQOR, IGF2BP2, PLA2G4A, DNAJB2, NFKBIE, PPP2R5E,
NPDC1, NANOS3, EPN2, CAB39, PTPN12, TES, MICALL1, PPP2R3C, EVL, ADGRG1, KLHL21, RAB11FIP2, DSG2, SARS1, ZFP36, PDGFA, SH3GLB1, H2BC21, NT5E, PMAIP1, CAMTA2, CFLAR, PTK2, PPARD, PIK3CA,
CDK7, ASCC1, ARL14, FUT1, RALB, MBTD1, NPC1, RFNG, SHC1, CSNK1E, ITGA2, VAT1, RRS1, LRP10, SQSTM1, MAP7D1, PRAF2, USP3, ANXA11, DFFA, HERC6, JCAD, CYCS, SOCS2, TERF2IP,
MYLK, DHRS7, ARHGAP22, CIRSR, CCSER2, ABCC5, POLH, TNIP1, MEAK7, TMEM184B, IL37, PPP1R11, RELB, DLGAP4, TRIM13, RIOK3, PLA2G2F, ZFP69B, DRD1, ATP6V1E1, GNAI1, GARS1, CLEC5A, RAB9A, SPINT1,
PEX11A, RGS10, ATOSB, ABCC1, PPP1R16B, PYGB, VPS37B, LARP6, RTCA, NR1H2, TFAP2A, ZNF362, GADD45A, JOSD1, GPKOW, ACTR3B, PTPN14, CEACAM1, SPSB1, AOC1, DUSP8, MAFF, MOCS1, PSMD2, CDK17,
MAPKAPK2, PTPRF, TLR3, EPB41L1, MMP1, RNF103-CHMP3, DMTF1, IL2, RUSC2, UNC13A, IFRD1, CACNG3, ST18, GNL2, BAMBI, CARMIL1, DCSTAMP, LRRC8B, PTPRK, MCOLN3, DGKB, RASAL2, CLIP4, TGFB1I1, CYP20A1,
RAB33A, EPHB6, YARS1, PXDC1, ROBO3, ITGA5, EIF2B3, PARP6, CD9, ATF6, CTNND1, MAGIX, HGS, MTCH1, ZFAND1, STN1, BRSK2, STBD1, GABRP, CEACAM8, IMPG2, MAP3K11, ADRA2C, MAPK13, VEZT,
CSGALNACT2, MGRN1, UBR4, PPP1R13B, ETS1, UBE2Q1, ZYX, OLFM4, EDN1, MAG, RHBDF1, PHLDA2, H2BC6, SLC38A2, ATF3, CAMK1D, EPS8, GCC2, RAI14, BIRC3, FEZF2, NACAD, CARS1, GIPC1, ZNF430,
NUP58, CYTH2, CCL22, MAP1S, RGCC, PLXNB3, BPI, ARNT2, ZNF195, NDEL1, REL, SEMG2, TRPM6, SMIM40, CRISP2, IL18R1, AIRIM, TDRD3, SMAD3, CAMSAP2, KDM6B, FOXJ3, TICAM1, MARF1, YIPF3,
SLC35F2, EVI2A, BAG6, ZNF141, CLDN4, QPCT, GTPBP2, TBC1D1, TESPA1, CMKLR2, KRT12, ATF4, YY1AP1, ZNF426, SLC4A1AP, DOCK3, DEFA3, GPC1, ZBTB10, CERS6, FSCN1, YME1L1, RPF1, P2RY10, KRT81,
PLEKHO1, MMP2, ST8SIA3, CHEK1, UBA1, CRABP2, SART1, OSGIN2, CNKSR2, TBPL1, MAP7, RNLS, GOLT1B, CRX, ALAS1, CLCF1, ANKRD11, MACO1, USP7, TDP2, MICAL2, BHLHE41, GLRX, FOXG1, PLA2G4C,
ZMYM5, MTF2, CHIT1, PAFAH2, TRAF5, BYSL, CNIH4, HSD3B2, KCMF1, STEAP1B, ITPKA, PLK3, PLCL1, IFNAR1, POU6F2, DNAJC17, ICAM5, SPRYD7, FOXD1, ANXA1, GSTZ1, ABHD4, BCL2L1, DHX32, LZTS3,
MMRN2, CHD1, IL1RAPL1, CNTNAP3B, MYO9A, TMEM158, CORO2B, PURG, STXBP2, JPH3, PPA1, RAD51B, NGRN, WDR13, HSPG2, RASGRP1, DNM1L, AARS1, ZMYM2, ZKSCAN4, YEATS2, PRKAG2, ARL4C, MBNL2, ATP9A,
MMP8, PMS2, ACTR3, FAABTP, PEX26, SLC26A3, PNKP, C2CD2, GRM3, CDCP1, PRICKLE3, ARMH3, CYSLTR1, TMEM156, NEUROG2, DDX10, APOBR, SMAGP, PGLYRP1, RGS20, HTRA1, SUN2, H2AC6, MMP7, TEAD3,
TMEM140, ZNF155, GABRA5, CTNNAL1, RLF, ANKRD6, SREK1IP1, PADI4, CCNA1, KIAA0408, PDE6H, MFGE8, MGAT4B, PIGB, DENND4C, MT1M, NACA2, CASS4, TSPAN15, SLC35A3, PDE8A, UPP1, GHITM

Decreased expression (358):
B4GAT1, RPS4Y1, PLEKHJ1, MYBL2, TCTN1, CCNA2, MELK, ISOC1, ADI1, POLE2, CDC25B, CD320, PGM1, NT5DC2, CTSL, TOP2A, LBR, CDK1, PLK1, BLCAP, UBE2C, SUV39H1, CEBPA, ANKRD10, POLR1A,
PGAM4, COG4, IDH1, COPS7A, DERA, PARP1, PCCB, HMGCS1, MLEC, PCNA, PSRC1, AKR7A2, PIK3R4, BIRC5, G3BP1, ICAM3, ALDOC, TRIB3, SLC2A6, SOAT2, DCK, STMN1, CDC20, TLR4, TMEM109,
ASF1B, RUVBL1, DAG1, LRIG1, NUP85, TEDC2, ABCB6, IARS2, EPB41L2, PYCR1, GAA, PROS1, TFDP1, MRPL12, C5, STUB1, SLC5A6, LSM6, ERBB2, CDK4, GALE, CHEK2, PSMG1, ACAA1, DDB2,
NFIL3, YTHDF1, PSME1, ELAC2, TBC1D10C, PIP4K2B, HAT1, HMGA2, MVD, TK1, TRIP13, PPIC, GAMT, MCM10, ARFIP2, THAP11, FABP5, TMEM97, MIS18A, ECH1, ZW10, MRPS2, CCNB1, GTF2A2, HADH,
CCNF, DHX29, NIPSNAP1, DDX3Y, MAP3K4, RMI1, GLOD4, ITGAE, FGFR4, DTYMK, HYOU1, SNRNP25, DECR1, LSM5, HMGCR, ASCC3, POP5, PRCP, PRUNE1, CENPA, KDELR2, TCERG1, CRTAP, LYRM1, PAFAH1B3,
CDC6, SLC25A10, CRELD2, LRPAP1, NUP107, MGST2, TSPAN6, IDI1, RXYLT1, TTC38, HMGB2, KIFC1, TRMT5, PSME2, RNASE7, FOXM1, SCARB1, SLC2A4RG, NPC2, SMCO4, LAGE3, RECQL4, SLC37A4, RBM14-RBM4, TMEM14A,
SLC27A5, P4HA2, CCND3, EXOSC9, AURKB, ARF5, MYCBP, NEK4, GLB1, AKAP8, PEPD, BMP4, C1S, CDCA3, PDIA5, PGRMC1, CSTF3, LMNB1, HMGN1, CDC25A, FDFT1, MCM5, PCYT2, UBR7, KIF4A,
GFUS, UQCR10, DONSON, MAD2L1, MCM3, ELAVL1, TXLNA, MRPS7, GLT8D1, GPC3, POLR2I, CNNM3, POLA1, POLR2L, NDUFC1, MAP4K1, SLC7A5, HSD17B7, NUP210, PAGR1, PXMP2, GINS2, ATP7B, PSMD10, DHCR7,
IGFLR1, ANKRD17, TMPO, NCAPH, CETN3, ALG6, STAT1, GALK1, MS4A6A, KIF18B, CENPM, CBR1, DUT, KHK, TSEN2, GTPBP3, TROAP, ENTR1, HHEX, RHBG, NNT, CDK20, CDK2, NFKBIA, SASH3,
UNC119, CDK6, SNRNP40, NENF, SHMT1, ABHD14A, DFFB, SRSF1, CHCHD7, ZWINT, DNAAF2, COLGALT1, TMX1, PMPCA, SLC25A1, TRAF6, ASGR1, CA5A, DNMT1, ELF2, IMPA2, LSM4, PFKL, SRMS, SYBU,
C1QA, AAAS, SCD, NEIL3, TTR, FEN1, TM7SF2, CDKN3, BRCA1, DLGAP5, HMMR, HACD3, HMGN2, RNF123, XPO1, ITGB2, NUDT1, PIPOX, HNRNPA2B1, SIRT6, CCDC86, PGC, CCS, SPAG5, POLK,
ENOPH1, RPS5, CHERP, SPPL2A, GSTM2, HSD17B8, UBE2G2, AAMP, HSPB1, PLA2G15, SERPINC1, PCBD1, HMOX1, SH3D19, TARBP2, ENDOG, NCAPD2, NSDHL, LGMN, DENND1C, MRPL11, SDF2L1, TRAPPC4, ASPM, AMT,
GINS1, ELP5, FAIM, ELOVL2, KIF15, TMEM161A, EMC9, CDT1, ARHGAP19, FDXR, SAMM50, ITGB3BP, PDIA4, PLA2G2D, MVK, ASAH1, TMEM38B, BLMH, TSEN34, ATP6V0B, SMPDL3A, FAM111A, APOM, RIOX1, PDIA6,
DHFR, ATAD2, SEPHS1, MCM9, FLOT2, ZNF274, RRM2, FUCA1, FANCI, TRAP1, AVPR1B, PEBP1, KIF11, ETFB, RPIA, ATP5MF, COQ3, PPIF, TSNAXIP1, LY86, ORC6, OIP5, ERCC6L, UBAC1, DPAGT1,
COA3, SLC25A11, TFAM, TM9SF2, CPVL, UNG, GCH1, HSD17B10

Set: CRCGN014_HEPG2_24H:H13
endosulfan 40.0 um perturbation at 24 h in HEPG2 (Carcinogenome)
